Gene set: FLT3 knockdown 96h HCC515
Species: Homo sapiens
Database: Enrichr library L1000 Kinase and GPCR Perturbations
Set type: genes differentially expressed after knockdown, knockout, mutation or overexpression of the named gene
Resource: https://clue.io/

Up-regulated or higher (300):
AASS, ABCA6, ABCB8, ACBD4, ACR, ACTL7A, ADAM15, AGGF1, AIPL1, AKAP1, AKAP3, ALDOC, ALPI, ALPP, AMPH, ANKRD53, AP2A2, APEX1, API5, APOL2, AQP2, ARK2N, ARMC8, ASCL1, ASPM,
ATF6, ATG10, ATP10A, ATP11A, BAIAP2L2, BANF1, BAZ2A, BEST1, BYSL, C22orf46P, CABYR, CACNA2D1, CACNG2, CASP2, CASZ1, CCDC177, CCDC81, CCDC87, CCNI, CCR6, CD22, CDHR5, CDK5R1, CDK5RAP3, CDKAL1,
CENPI, CFLAR, CHRNB1, CIDEC, CINP, CLCN2, CLDN15, CORO7, CPA4, CPLANE1, CPSF1, CRIP1, CRYBB1, CS, CSDC2, DDX23, DDX49, DLX4, DNAJB12, DNAJC28, DOK1, DTNA, DUX1, EBLN2, ECSIT,
EMX1, EPCIP, ERG28, EVPL, FAR2, FARS2, FAT2, FBXW10B, FDPS, FEN1, FGA, FPR1, FRAS1, FUT6, FUT7, G6PC2, GABARAPL3, GAPDHS, GDI2, GIT1, GM2A, GNAI3, GPC1, GPR75, GPT,
GRIN2A, GRK1, GRM2, H1-3, H2AC14, H2AC17, HCG4B, HIC2, HMGCS1, HNRNPM, HNRNPUL1, HSD3B2, HSPA12A, HYDIN, IKZF4, IL1A, IL20RA, INSL6, IQCC, ITGAL, KCNC1, KDM4D, KIF26B, KMT2D, KRTAP2-4,
LCAT, LGALS8, LILRB2, LILRB3, LILRP2, LOC100506571, LOC100507284, LSM14B, LSS, LTB4R, LY6G6D, MACIR, MAD1L1, MAFG, MAP1S, MAP2K5, MARCHF5, MBD2, MCC, MGC2752, MINDY2, MIP, MLLT10, MMP3, MSMO1,
MTNAP1, MVD, MVK, MYH14, MYLK, MYO15B, MZF1, NAGA, NAT9, NBEAL2, NDRG3, NDST1, NFATC3, NHEJ1, NLGN3, NMT1, NOS3, NPFF, NPY4R, OLA1, OR7A5, OR7C1, ORC1, OSBPL7, PADI3,
PAM16, PARP2, PCDHB17P, PCNP, PCYT2, PDX1, PELI1, PEX16, PFKFB1, PI15, PML, PNPLA3, POLI, POLR1E, PPM1G, PPP1R10, PRDM9, PRKACG, PROZ, PRR3, PRSS23, PRX, PSMC5, PTGS2, PVT1,
QPCTL, QSER1, QTGAL, QTMAN, RAB5C, RBCK1, RBFA, RBMS1, RBMS2, RECQL5, RFXAP, RGS12, RIPOR1, RLBP1, RNASEH1, RPL13P5, RPLP0, RPS10, RPS16, RPS18, RPS6KA4, RRAGB, RRBP1, RRM1, RRP7A,
RRS1, RTL10, RUVBL1, SACK1E, SART1, SCARB1, SCTR, SEC63, SEMA3G, SEPTIN11, SERPINB7, SERPINH1, SETD3, SF3B2, SIGLEC5, SIVA1, SLC12A4, SLC16A2, SLC18A3, SLC19A1, SLC25A1, SLC25A28, SLC2A9, SMC6, SMG6,
SMG7, SNRNP200, SNX3, SOCS7, SPATA31C2, SPATA6, SREK1IP1, SRSF4, SYNJ1, TAF4B, TAFAZZIN, TAS2R1, TBC1D22A, TCF12, TEX13A, TGIF2, THTPA, TMA7, TMEM97, TNPO2, TP53I3, TPT1P8, TRIP6, TROAP, TRPM1,
TTC3, UBE3A, UBTF, UCK2, ULK4, URB1, USP11, VPS35, VPS39, WARS2, YY2, ZBED4, ZBTB44, ZCCHC4, ZIC4, ZKSCAN5, ZNF205-AS1, ZNF227, ZNF287, ZNF334, ZNF337, ZNF384, ZNF473, ZNF493, ZNF8

Down-regulated or lower (300):
AAGAB, ABCA1, ABHD10, ACTN2, ADAMTS8, ADCY10, ADGRV1, ALG12, ANKMY2, ANKRD26, ANKRD34C, ANKS1B, ANO1, APC2, APOBEC3A, ARFGEF2, ARFRP1, ARL3, ARSB, ARSD, ASRGL1, ATF7, ATP5ME, ATP5PB, ATP6V0A2,
ATP9A, ATXN2L, B4GALNT1, BAHCC1, BIK, C5AR2, C6orf47, CACNB4, CAMSAP1, CAMTA1, CAV2, CBX1, CBX7, CCDC106, CD28, CD320, CDK17, CDK5R2, CDKN2D, CENPQ, CFAP68, CHPF2, CLEC10A, CLSTN3, CMKLR2,
CNGB3, CNKSR2, CNOT8, COA3, COL13A1, CPLX2, CRACDL, CREM, CRP, CRYGA, CSF2, CSRP3, CSTF2, CUL3, CUL4A, CXCR6, CYP2F1, DCAF1, DELEC1, DHRS7, DIPK1A, DMRT1, DMTN, DNAJC8, DNMT3B,
DPF2, DRD3, DYNC2LI1, DYRK1A, EEF1A1, ELK4, ELP4, ENOX2, EPB41L4B, ETV4, EXTL3, F12, F2RL3, FAM110B, FAM186A, FAM66D, FCN1, FGF23, FKRP, FLJ13224, FNBP4, FOXD3, GDF15, GGA3, GIPR,
GLE1, GLRA2, GNAO1, GP1BA, GPR107, GPR31, GRB10, GRB14, GRIA3, GRM1, GRM3, GSDME, GSTO1, GTF2H5, HADHB, HBEGF, HDAC1, HLA-E, HNF4G, HOXB3, HS3ST1, HS3ST3B1, HSBP1, HTR6, HTT,
ICMT, IER3, IFI16, IFNA6, IFNA8, IGH, IGKV1D-8, IL17A, IL1RAPL1, IMPG1, INVS, IRX5, ITGA2B, ITGB3, KCNA3, KCNAB3, KCNJ9, KCNV1, KEL, KIAA1654, KIF3C, KLHL24, KRT76, KRT84, KYAT3,
LAMA1, LBR, LINC00588, LINC01711, LOC100130331, LOC100130354, LOC100505960, LONRF3, LRRC61, LSM12, LSM14A, MAGEA5P, MAGEA8, MAGEB4, MAGEF1, MAGEH1, MAN1B1, MDN1, MOG, MROH9, MRPL22, MRPL24, MRPS22, MYH6, MYOG,
N4BP2L1, NACA, NAGLU, NBL1, NCBP3, NCKAP1, NDEL1, NEUROD6, NFU1, NIN, NOTCH2NLA, NR2C1, NRF1, NRG2, NUP214, OR12D2, OR2H1, OR2J3, OR7E24, OR7E87P, OSTF1, OTOF, OTUD7B, P2RY10, PANK3,
PCDHA2, PCDHA5, PCDHB8, PCYT1A, PDE4D, PGAP1, PHF24, PHYHIP, PIGT, PIWIL1, PMPCA, PRKAA2, PRKN, PRLR, PRMT8, PRO2964, PRPF38B, PRPF39, PSD, PTGES2, PYGO1, PYY, RAB40A, RAB6A, RAD54L2,
RBM19, RBM4, RESF1, RFNG, RMI1, RPL32, RPLP1, RRN3, SCAMP1, SERINC1, SH2D2A, SHANK2, SHOC2, SHPK, SKIC2, SKIL, SLC11A2, SLC15A1, SLC17A2, SLC25A14, SLC38A1, SLC49A3, SLC4A1, SLC75A1, SLC9A7,
SLCO1B1, SOX12, SPATA31F2P, SSX3, STMN4, SULT4A1, SYNC, TAF9, TAS2R8, TBC1D22B, TCP10L3, TECPR2, TES, TFCP2, TFDP3, TIAM1, TIMELESS, TIMM8A, TM9SF1, TMC7, TMEM121, TP53TG5, TRBV10-2, TRIM33, TRPC7,
TSR3, TXNL4B, UBE2I, UBE3B, UBXN2B, UBXN4, UGT8, UNC93A, UQCRQ, USP53, USP9X, UTP25, VAT1, VCX2, VPS13D, WASHC5, WHRN, XIAP, XIST, ZBP1, ZDHHC4, ZHX3, ZNF266, ZNF385D, ZWINT
